Compound: zimeldine
Species: Homo sapiens
Database: DSigDB
Evidence: expression signature from Connectivity Map microarrays

Down in PC3 cells (33):
NAP1L1, CEP170, RAD21, PFDN4, SEC23A, SP3, KPNA2, THBS1, PRKAR1A, SRP72, PRELID3B, G3BP2, CXCL5, KTN1, PTP4A1, KCTD12, LRIF1, PRRG1, HNRNPH1, MFN1, EIF4E, LARP4, PRCC, GGH, SPAG1,
EIF1AX, DLAT, RAB2A, NR2F2, ECT2, NUP50, ATP6V0E1, VEZF1

Up in PC3 cells (1):
FBXO40
